# Markers Present In Oligo 96*Rik Oligodendrocytes PMID26727548

Organism: Mus musculus
Source: Enrichr library HDSigDB Mouse 2021
Set type: gene signatures collected for Huntington's disease research
Resource: https://www.hdinhd.org/

Genes (13):
Shisal1, Brca1, Zcchc12, Tmeff2, Gpr17, Bcan, Vcan, Rnf122, Mbp, Enpp6, St18, Cldn11, Dct

Study: PMID:26727548
